Set: ctcf_18614575_oocyte_lof_mouse_gpl1261_gse11664
Species: Mus musculus (genes given as human orthologs)
Database: Harmonizome dataset GEO Signatures of Differentially Expressed Genes for Transcription Factor Perturbations
Study: GSE11664
Link: http://www.ncbi.nlm.nih.gov/geo/query/acc.cgi?acc=GSE11664
Set type: transcription factor perturbation
Association: gene-transcription factor associations by differential expression of gene following perturbation of transcription factor
Measurement: gene expression by microarray

Increased expression (14):
- UBE2E3 (ubiquitin conjugating enzyme E2 E3)
- PTGES3L (prostaglandin E synthase 3 like)
- PYGL (glycogen phosphorylase L)
- DTD1 (D-aminoacyl-tRNA deacylase 1)
- ZFP41 (ZFP41 zinc finger protein)
- PHYH (phytanoyl-CoA 2-hydroxylase)
- SCAF11 (SR-related CTD associated factor 11)
- LGR6 (leucine rich repeat containing G protein-coupled receptor 6)
- TAFA2 (TAFA chemokine like family member 2)
- TTC34 (tetratricopeptide repeat domain 34)
- MRPS16 (mitochondrial ribosomal protein S16)
- FLOT1 (flotillin 1)
- TRIM32 (tripartite motif containing 32)
- GLDC (glycine decarboxylase)

Decreased expression (76):
- SYT7 (synaptotagmin 7)
- HAS3 (hyaluronan synthase 3)
- RIPOR1 (RHO family interacting cell polarization regulator 1)
- PLXNA2 (plexin A2)
- ZFYVE9 (zinc finger FYVE-type containing 9)
- HSD3B7 (hydroxy-delta-5-steroid dehydrogenase, 3 beta- and steroid delta-isomerase 7)
- ZBTB39 (zinc finger and BTB domain containing 39)
- NSMCE4A (NSE4A component of SMC5/6 complex)
- ZNF282 (zinc finger protein 282)
- KALRN (kalirin RhoGEF kinase)
- CTCF (CCCTC-binding factor)
- SAT1 (spermidine/spermine N1-acetyltransferase 1)
- TPM1 (tropomyosin 1)
- OXCT1 (3-oxoacid CoA-transferase 1)
- PIGC (phosphatidylinositol glycan anchor biosynthesis class C)
- NDUFB7 (NADH:ubiquinone oxidoreductase subunit B7)
- APBA2 (amyloid beta precursor protein binding family A member 2)
- MRPS2 (mitochondrial ribosomal protein S2)
- ABLIM3 (actin binding LIM protein family member 3)
- TMEM182 (transmembrane protein 182)
- MRPL23 (mitochondrial ribosomal protein L23)
- H2AJ (H2A.J histone)
- CILK1 (ciliogenesis associated kinase 1)
- ARL2 (ARF like GTPase 2)
- MFHAS1 (multifunctional ROCO family signaling regulator 1)
- PPA2 (inorganic pyrophosphatase 2)
- SDS (serine dehydratase)
- TEX261 (testis expressed 261)
- AKR1B10 (aldo-keto reductase family 1 member B10)
- RNPEPL1 (arginyl aminopeptidase like 1)
- C1QBP (complement C1q binding protein)
- CENPK (centromere protein K)
- DCAF13 (DDB1 and CUL4 associated factor 13)
- AAMDC (adipogenesis associated Mth938 domain containing)
- RABGGTA (Rab geranylgeranyltransferase subunit alpha)
- BOLA3 (bolA family member 3)
- TRPM6 (transient receptor potential cation channel subfamily M member 6)
- TIRAP (TIR domain containing adaptor protein)
- TWF2 (twinfilin actin binding protein 2)
- TLCD5 (TLC domain containing 5)
- MEG3 (maternally expressed 3)
- DET1 (DET1 partner of COP1 E3 ubiquitin ligase)
- CACNB2 (calcium voltage-gated channel auxiliary subunit beta 2)
- PLEK (pleckstrin)
- JAM2 (junctional adhesion molecule 2)
- MYO1E (myosin IE)
- ALK (ALK receptor tyrosine kinase)
- OSMR (oncostatin M receptor)
- PIM1 (Pim-1 proto-oncogene, serine/threonine kinase)
- ARL8B (ARF like GTPase 8B)
- NR2C1 (nuclear receptor subfamily 2 group C member 1)
- NOP10 (NOP10 ribonucleoprotein)
- KDM1A (lysine demethylase 1A)
- RPL36A (ribosomal protein L36a)
- B3GNT1
- MISO1 (mitochondrial inner membrane subdomain organizer 1)
- ATP6V0D1 (ATPase H+ transporting V0 subunit d1)
- DOCK5 (dedicator of cytokinesis 5)
- TEX15 (testis expressed 15, meiosis and synapsis associated)
- BYSL (bystin like)
- HNRNPA3 (heterogeneous nuclear ribonucleoprotein A3)
- LRRC59 (leucine rich repeat containing 59)
- RGN (regucalcin)
- RNF145 (ring finger protein 145)
- HMGN5 (high mobility group nucleosome binding domain 5)
- MUS81 (MUS81 structure-specific endonuclease subunit)
- MRPL16 (mitochondrial ribosomal protein L16)
- NABP2 (nucleic acid binding protein 2)
- ITGAE (integrin subunit alpha E)
- TLR1 (toll like receptor 1)
- NGEF (neuronal guanine nucleotide exchange factor)
- ZKSCAN1 (zinc finger with KRAB and SCAN domains 1)
- SP5 (Sp5 transcription factor)
- EFHD1 (EF-hand domain family member D1)
- UIMC1 (ubiquitin interaction motif containing 1)
- WRNIP1 (WRN helicase interacting protein 1)
